Set: Panobinostat_SW 900
Species: Homo sapiens
Database: Harmonizome dataset Tahoe Therapeutics Tahoe 100M Perturbation Atlas
Description: Panobinostat perturbation in SW 900 cell line (Tahoe Therapeutics)
Set type: drug perturbation
Association: gene-drug perturbation associations by differential expression of gene following drug perturbation
Measurement: gene expression by RNA-seq

Increased expression (100):
SMYD3, ZSWIM6, EXT1, B3GALT1, DNM3, ARHGAP9, AKAP13, CAMKMT, GALNT2, ARL15, ITPR2, ARHGAP26, EXOC6B, VCL, GMDS, CRIM1, GPHN, SPIDR, SRPK2, ENAH, EPS8, TRAPPC9, RANBP17, MAPK8, MNAT1,
PEG10, DNAH14, WDPCP, PCNX2, NOS1AP, STK38L, RABGAP1L, TUFT1, FAF1, TUSC3, COG5, PRIM2, XPR1, CCDC88A, FRY, BAIAP2, TAOK3, HYCC1, CORO1C, TXNRD1, PLEC, PTPN1, DNAJC1, ALCAM, CFAP299,
RSU1, TYW1B, PALM2AKAP2, FRMD5, ATP2B4, MIPOL1, SPAG9, SESN3, SSBP2, AGTPBP1, FGD4, FRYL, OLA1, DPF3, MRTFA, RALGAPA2, WDR70, PABPC1, NEDD4L, FGFR1OP2, GPC5, NALF1, ASAP1, HERC1, SCLT1,
UBR4, VTI1A, NR6A1, ABTB2, R3HDM1, EML6, CEP128, SH3PXD2B, NBEA, CPEB4, PPP1R12B, CCNYL1, APLP2, TIAM1, TTLL10, SNX29, PRKDC, SHB, BCAS3, MAMLD1, HYCC2, LYN, CMSS1, AMN1, ABTB3

Decreased expression (100):
FN1, NRG1, PTGS2, HSP90B1, HMGA2, HSPA5, GBE1, ITGA1, CYP1B1, FNDC3B, PTMA, EFNA5, SQSTM1, P4HB, GLIS3, HIPK2, RAI14, CALR, CANX, NDRG1, PLIN2, NRP1, ASPH, FTH1, MRPS6,
HSP90AA1, PDIA4, ITGA2, KCNMA1, TRIO, ABCA1, STC2, IFI27, TMEM156, RUNX2, PDE4D, ZFP36L1, AKAP12, P4HA1, PHLDA1, TMSB10, SLC5A3, GRB10, TNS3, CD109, PLOD2, TAS2R14, DCBLD2, TFPI, HLA-B,
CDH11, NRIP1, TMEM165, SCD, MBD5, ERO1A, RBPJ, S100A6, TMSB4X, GPC6, MAML2, ENO2, RBM39, ENO1, SEC31A, NAMPT, GFPT1, B2M, VEGFC, COPA, VEGFA, LIMCH1, CCL20, IFI16, NPAS2,
PDIA3, ZMYND8, ERRFI1, FAM20C, ZC3HAV1, ARID4B, FTL, GLUL, IGFBP3, SOX4, MYOF, IRAK3, DOCK5, LOC102724023, RAB31, USP34, UBXN4, DNAH5, PRELID2, KCNQ5, SPDYA, HDLBP, ETV1, RABGEF1, GNAS
